# Ribosome Dwell Times Codon GSE126383 1

Organism: Mus musculus
Source: Enrichr library RNAseq Automatic GEO Signatures Mouse
Set type: genes differentially expressed between conditions of a GEO RNA-seq study

Up-regulated or higher (250):
Lpp, Gm2962, Gm2676, Serinc2, Cyp4a10, Zscan21, Gm15191, Srxn1, Acad11, Fabp2, Zfp113, Tgoln1, Slc25a47, Pierce2, Mgll, Nipal1, Rai1, Sesn2, Fam219a, Slc22a5, Mt2, Mims2, Gm16439, Acot3, Bcat2,
Slc16a5, Vnn1, Gm10222, Oplah, Gm5473, Zrsr2-ps1, Cyp4a32, Cpt1a, Gpd1, Fam20a, Acaa1a, Mmd, Ech1, Rbfox2, Irs2, Zc3h13, Lratd2, Got1, Stard10, Slc17a8, Ptpa, Sfxn2, Plin4, Pgk1, Fam168a,
Gm15707, Crat, Pxmp4, Anxa11, Rasgef1b, Lurap1l, Glrx5, Gm14760, Grpel2, Pigc, Klhdc3, Vwa3b, Atf5, Lrrc24, Acot4, Fam13a, Gm6344, Scand1, Mt1, Igfbp1, Ppargc1a, Hyal2, Psenen, Gm10193, Gpat3,
Uqcc3, Gadd45b, Tlcd4, Gpx4, Llph-ps2, Taok3, Hykk, Gm6142, Rhno1, Nucks1, Klf9, Rbpms, Actn4, Eci2, Eif1-ps1, Arrdc4, Pex11a, Adra1a, Gm8055, Cerkl, Mef2a, Htra3, Gm14686, Trim80, Fam110c,
Slc6a16, Ptma, Chst15, Zfp292, Gm5471, Hmgb1, Ubb-ps, Scp2-ps1, Gm8797, Bmp2k, Map1lc3b, Gm6900, Nrip1, Flvcr2, Arel1, Als2cl, Peg3, Magi1, E2f8, Nr1i2, Dnmbp, Epb41, Esrp2, Gm4202, Smyd1,
Atxn7l3b, Zap70, Cda, Gadd45g, Ptbp3, Slc25a42, Abhd2, Gm4017, Vwa8, Gm10145, Gm16204, Pptc7, Rab11fip4, Rbms1, Arl4a, Slc27a1, Sptan1, Gm4575, Sf3b5, Gm6155, Ell, Cdc42ep5, Fth1, Foxa2, Hps4,
Psmd11, Ttpa, Myl12b, Mindy1, mt-Atp8, Gk, Hsdl2, Brap, Rab30, Smt3h2-ps4, Gm5987, Ell2, Acot12, Ppp1cc, Apoa4, Tfec, Rapgef4, Fhod3, Acadm, Elmod3, Smad7, Chkb, Egln2, Gm5270, Sorbs3,
Tnfaip8l1, Cyp4a31, Apoo, Cblb, Crls1, Pdzrn3, Josd1, Iars2, Dhdh, Nr1i3, Zfp746, Atxn2, Mustn1, Ppp2r2d, Bahd1, Hadhb-ps, Sparcl1, Acot1, Ranbp10, Mfsd2a, Smim13, Oaz1, Nlrp12, Arhgef40, Asic5,
Agpat3, Chrna2, Zfp612, Pde7b, Fbxo9, Irf2bp2, Acot2, Ehhadh, mt-Nd5, Slc45a3, Acsl1, Sdsl, Cyp2c38, Gm10039, Pdgfra, Rtf2, Gm4952, Palmd, Fcgr3, Retsat, Bcor, Oser1, Ttbk2, Zfp395, Pcif1,
Mapk1ip1, Hand2, Myc, Aldh3a2, Sdhaf1, Tmem11, Pck1, Sphk2, Cnppd1, Etfdh, Enc1, Tcf7l2, Hmgcs2, Pctp, Sgk2, Lamb3, Baiap2l1, Cpt2, BC005537, Nt5e, Wsb1, Sall1, Acsf2, Nhlh2, Cyp4a14

Down-regulated or lower (250):
Gm12129, Arf5, Gm11249, BC023105, Gm7324, Fam3c, Rpl22l1, Gm5274, Gm13351, Gm15446, Thrsp, Tmem258, Rps13-ps4, Cyp7b1, Gm6039, Srd5a1, Pmvk, Ces2c, Gm12728, Gm7808, Lpl, Gm19418, Gm11942, Gm9064, Rps19-ps6,
BC021767, Pcsk9, Gsta1, Prxl2a, Insig1, Gm9234, Spcs3, Akr1c14, Gm8513, Gm7977, Gm14398, Cyb5r3, Rpl10-ps6, Dct, Gna14, Gm13501, Gm12266, Gm6745, Gm13430, 5730507C01Rik, BC048546, Scd1, Gm12537, Ddost, Nol10,
Yipf5, Rdh11, Apcs, Nucb2, Nans, Serpina10, Gm11222, Gm8515, Orm1, Acly, Sec23b, Zfp930, Comt, Gm29667, Gm11295, Fasn, Ptgr1, Gm6788, Scd2, Lrrc42, Ces2b, Dpy19l3, Wfdc17, Rpl5-ps1, Fabp5,
Lin7a, Acot11, Gm5523, Lifr, Gm6180, Serpina3c, C8b, Anks4b, Ppib, Nat8f1, Csf1, Rpl17-ps10, Mup13, Slc25a17, Mid1ip1, Nrep, H2-Q2, Fkbp11, Bdh2, Gm13623, Scd3, Slc41a2, Casp3, Hsd3b3, Gm21232,
Slc10a2, Erhrt-ps, Slc22a28, Blnk, Amd-ps4, Dio1, Gm7497, Ints2, Gm20939, Cdk5rap3, Rpl9-ps6, Gm6065, Ostc, Sptlc2, Gm14393, Bst2, Gm14277, Srebf1, Tkt, Gamt, BC021614, Cdh1, Adipor2, Gvin1, Mcm5,
Uba7, Gstm6, Arhgdia, Ube2l3-ps1, Nudt7, Gm8216, Srsf7, Psmb8, Gm4518, Mup4, Mup6, Rpl26, Gstp-ps, Mr1, Rpl10-ps1, Gm20656, Gm6047, Gm42573, Rgn, Rmnd5b, Gm5839, Tmed3, Gm10284, Tlcd2, Gmppb,
Gstm3, Mup-ps21, Cyp2c55, Gm12571, Rpl35a, Il13ra1, Gm8129, Serpina3i, Gm5865, Gbe1, Gm11960, Cyp4f14, Gm8864, RP24-229E19.1, Acss2, Gm14044, Cks1b, Gm6457, Dhcr7, Rab3a, Manf, Mpeg1, Psmb10, Sc5d, Ugt2b38,
Acsl4, Mup16, Inmt, Gm6195, Gm9729, Aacs, Adgrf1, Ugt2b1, Elovl6, Ccnd1, Keg1, Gm10177, RP23-62O7.9, Pgd, Gm13082, Nrp1, Ifitm3, Srsf3-ps, Arfgap3, Gstp1, Cyp2c70, Gm15808, Ly6e, Gm6443, Gm5974,
Serpina9, Psmb9, Acaca, Mup21, Tmed9, Rpl35, Zfp1002, Gbp11, Aqp8, Mup-ps6, AI182371, Slc22a7, Gm11185, Gm8893, Nat8, Gm6781, Ifitm2, Gm11796, Timcc-ps1, Slc22a30, Gm12115, Oaz1-ps, Prg4, Lgals1, Gm6758,
Me2, Hsd3b9, Gm7507, Gm20547, Gm13750, Mcm6, Gm19680, Gm12844, Nudcd1, Ca3, RP23-41B18.5, Gck, Orm2, Hsd3b6, Mup9, Gm13493, Steap4, Hells, Gm18159, Pklr, Cpb2, Gca, Ifi27l2a, Gstp2, Gsap

Study: GSE126383
